# CPC008 MCF7 24H-cam-9-026 brd-k91442916-10.0

Organism: Homo sapiens
Source: Enrichr library LINCS L1000 Chem Pert
Set type: genes differentially expressed after treatment with a drug or compound
Resource: https://clue.io/

Up-regulated or higher (85):
- TAF4 (TATA-box binding protein associated factor 4)
- PTGES (prostaglandin E synthase)
- BRD3OS (BRD3 opposite strand)
- ADRA1A (adrenoceptor alpha 1A)
- PIGF (phosphatidylinositol glycan anchor biosynthesis class F)
- KDM4A (lysine demethylase 4A)
- NPPB (natriuretic peptide B)
- ABCC5 (ATP binding cassette subfamily C member 5)
- LMO4 (LIM domain only 4)
- NR0B1 (nuclear receptor subfamily 0 group B member 1)
- MARS1 (methionyl-tRNA synthetase 1)
- AASS (aminoadipate-semialdehyde synthase)
- CEP76 (centrosomal protein 76)
- PPP2R5B (protein phosphatase 2 regulatory subunit B'beta)
- IDUA (alpha-L-iduronidase)
- IL16 (interleukin 16)
- GAPDH (glyceraldehyde-3-phosphate dehydrogenase)
- BRAP (BRCA1 associated protein)
- WSB1 (WD repeat and SOCS box containing 1)
- SHTN1 (shootin 1)
- ADCYAP1 (adenylate cyclase activating polypeptide 1)
- CBFA2T2 (CBFA2/RUNX1 partner transcriptional co-repressor 2)
- C1orf56 (chromosome 1 open reading frame 56)
- BTBD7 (BTB domain containing 7)
- NRXN3 (neurexin 3)
- RELB (RELB proto-oncogene, NF-kB subunit)
- LSM14A (LSM14A mRNA processing body assembly factor)
- KHSRP (KH-type splicing regulatory protein)
- C1orf54 (chromosome 1 open reading frame 54)
- FOXC2 (forkhead box C2)
- ADCK2 (aarF domain containing kinase 2)
- DKFZP434A062 (uncharacterized LOC26102)
- KERA (keratocan)
- CPD (carboxypeptidase D)
- TBC1D1 (TBC1 domain family member 1)
- MVB12B (multivesicular body subunit 12B)
- NR0B2 (nuclear receptor subfamily 0 group B member 2)
- ITIH4 (inter-alpha-trypsin inhibitor heavy chain 4)
- HUS1 (HUS1 checkpoint clamp component)
- ZSCAN12 (zinc finger and SCAN domain containing 12)
- TAPBPL (TAP binding protein like)
- ANAPC5 (anaphase promoting complex subunit 5)
- KCNJ12 (potassium inwardly rectifying channel subfamily J member 12)
- PTPN21 (protein tyrosine phosphatase non-receptor type 21)
- ITGA2B (integrin subunit alpha 2b)
- IFNA2 (interferon alpha 2)
- NPAS2 (neuronal PAS domain protein 2)
- CEP104 (centrosomal protein 104)
- ZYX (zyxin)
- AMOT (angiomotin)
- PRPF18 (pre-mRNA processing factor 18)
- CLCNKB (chloride voltage-gated channel Kb)
- ZNHIT2 (zinc finger HIT-type containing 2)
- ZNF783 (zinc finger protein 783)
- TMCC1 (transmembrane and coiled-coil domain family 1)
- ANKRA2 (ankyrin repeat family A member 2)
- IPO7 (importin 7)
- SEC63 (SEC63 protein translocation regulator)
- ATOSB (atos homolog B)
- COIL (coilin)
- JAG2 (jagged canonical Notch ligand 2)
- KNG1 (kininogen 1)
- PSORS1C2 (psoriasis susceptibility 1 candidate 2)
- NPRL3 (NPR3 like, GATOR1 complex subunit)
- VIPAS39 (VPS33B interacting protein, apical-basolateral polarity regulator, spe-39 homolog)
- CCKBR (cholecystokinin B receptor)
- KRT4 (keratin 4)
- HUNK (hormonally up-regulated Neu-associated kinase)
- KIF22 (kinesin family member 22)
- KLHL26 (kelch like family member 26)
- ZNF93 (zinc finger protein 93)
- NRG1 (neuregulin 1)
- PAGR1 (PAXIP1 associated glutamate rich protein 1)
- CA4 (carbonic anhydrase 4)
- CFAP68 (cilia and flagella associated protein 68)
- ADCY1 (adenylate cyclase 1)
- RASGRP2 (RAS guanyl releasing protein 2)
- CLEC16A (C-type lectin domain containing 16A)
- CYP2C9 (cytochrome P450 family 2 subfamily C member 9)
- NYX (nyctalopin)
- MSX1 (msh homeobox 1)
- ADAMTS8 (ADAM metallopeptidase with thrombospondin type 1 motif 8)
- MPP3 (MAGUK p55 scaffold protein 3)
- CLIP1 (CAP-Gly domain containing linker protein 1)
- SOS2 (SOS Ras/Rho guanine nucleotide exchange factor 2)

Down-regulated or lower (87):
- ACOX1 (acyl-CoA oxidase 1)
- ADM (adrenomedullin)
- ADSS2 (adenylosuccinate synthase 2)
- AFF1 (ALF transcription elongation factor 1)
- AGAP2 (ArfGAP with GTPase domain, ankyrin repeat and PH domain 2)
- AKAP17A (A-kinase anchoring protein 17A)
- ANO10 (anoctamin 10)
- ATP2B1 (ATPase plasma membrane Ca2+ transporting 1)
- ATP2B2 (ATPase plasma membrane Ca2+ transporting 2)
- ATP6V0D1 (ATPase H+ transporting V0 subunit d1)
- ATP6V0E1 (ATPase H+ transporting V0 subunit e1)
- BACE2 (beta-secretase 2)
- BCLAF1 (BCL2 associated transcription factor 1)
- BLVRA (biliverdin reductase A)
- BTF3 (basic transcription factor 3)
- C6orf62 (chromosome 6 open reading frame 62)
- CASP10 (caspase 10)
- CASP2 (caspase 2)
- CAV1 (caveolin 1)
- CAV2 (caveolin 2)
- CD207 (CD207 molecule)
- CD6 (CD6 molecule)
- CDK19 (cyclin dependent kinase 19)
- CEACAM1 (CEA cell adhesion molecule 1)
- CHD3 (chromodomain helicase DNA binding protein 3)
- CIB2 (calcium and integrin binding family member 2)
- CIRBP (cold inducible RNA binding protein)
- CISD1 (CDGSH iron sulfur domain 1)
- CLUL1 (clusterin like 1)
- COG7 (component of oligomeric golgi complex 7)
- CPD (carboxypeptidase D)
- CREBZF (CREB/ATF bZIP transcription factor)
- CSTF1 (cleavage stimulation factor subunit 1)
- CTBP2 (C-terminal binding protein 2)
- CXCR3 (C-X-C motif chemokine receptor 3)
- DDX10 (DEAD-box helicase 10)
- DENND3 (DENN domain containing 3)
- DEPDC5 (DEP domain containing 5, GATOR1 subcomplex subunit)
- DNPH1 (2'-deoxynucleoside 5'-phosphate N-hydrolase 1)
- DR1 (down-regulator of transcription 1)
- DUSP3 (dual specificity phosphatase 3)
- DYNLL1 (dynein light chain LC8-type 1)
- EBP (EBP cholestenol delta-isomerase)
- EDA2R (ectodysplasin A2 receptor)
- ELP5 (elongator acetyltransferase complex subunit 5)
- EPB41L1 (erythrocyte membrane protein band 4.1 like 1)
- EPS8L2 (EPS8 signaling adaptor L2)
- ESRRA (estrogen related receptor alpha)
- FASTKD2 (FASTK mitochondrial RNA regulator 2)
- FGFR2 (fibroblast growth factor receptor 2)
- GATA3 (GATA binding protein 3)
- H4C4 (H4 clustered histone 4)
- HADH (hydroxyacyl-CoA dehydrogenase)
- HS6ST1 (heparan sulfate 6-O-sulfotransferase 1)
- LSR (lipolysis stimulated lipoprotein receptor)
- MAPKAPK5 (MAPK activated protein kinase 5)
- METRN (meteorin, glial cell differentiation regulator)
- MRPS16 (mitochondrial ribosomal protein S16)
- MTCL1 (microtubule crosslinking factor 1)
- NMRK1 (nicotinamide riboside kinase 1)
- NOP14-AS1 (NOP14 antisense RNA 1)
- NOTCH1 (notch receptor 1)
- NPEPL1 (aminopeptidase like 1)
- NPR2 (natriuretic peptide receptor 2)
- OPLAH (5-oxoprolinase, ATP-hydrolysing)
- PAK4 (p21 (RAC1) activated kinase 4)
- PEX11A (peroxisomal biogenesis factor 11 alpha)
- PIN1 (peptidylprolyl cis/trans isomerase, NIMA-interacting 1)
- PLP1 (proteolipid protein 1)
- PLXNA1 (plexin A1)
- POLE2 (DNA polymerase epsilon 2, accessory subunit)
- RAI14 (retinoic acid induced 14)
- RETREG2 (reticulophagy regulator family member 2)
- RFPL2 (ret finger protein like 2)
- RPL18 (ribosomal protein L18)
- SIKE1 (suppressor of IKBKE 1)
- SLC38A6 (solute carrier family 38 member 6)
- SLC3A2 (solute carrier family 3 member 2)
- SOX11 (SRY-box transcription factor 11)
- TICAM1 (TIR domain containing adaptor molecule 1)
- TMA16 (translation machinery associated 16 homolog)
- TMCO1 (transmembrane and coiled-coil domains 1)
- TSPAN6 (tetraspanin 6)
- UFM1 (ubiquitin fold modifier 1)
- VAV3 (vav guanine nucleotide exchange factor 3)
- WASHC4 (WASH complex subunit 4)
- WIPI1 (WD repeat domain, phosphoinositide interacting 1)
